Organism: Homo sapiens
Source: CM4AI KOLF21J CRISPRi Gene Perturbation Atlas, Harmonizome

Up-regulated genes (232):
A2ML1, AARS1, ABCA2, ADH1B, ADH6, ADTRP, AKR1C2, AMDHD1, AMER3, ANGPTL5, ANXA1, ANXA10, ANXA8L1, APOA1, AQP7, ASTL, ATP6V0E2, ATXN7L2, AVP, AWAT1, BCL9, BIN2, BMP8B, BSPH1, BTC,
BTG2, C15orf40, C2CD2, C3AR1, C5AR1, C6orf118, C7orf57, C8orf74, CALML6, CARD16, CCDC198, CCDC9B, CCL15, CCN3, CCR6, CDHR4, CEACAM16, CFHR5, CFI, CHI3L1, CIMIP2C, CIMIP4, CLEC19A, CLEC6A, CLMB,
COX4I2, CRTC1, CSAG3, CST1, CTSS, CYP8B1, DCUN1D2, DDX5, DHX8, DIS3L, DMBX1, DTHD1, EDN3, EIF2B2, ENG, ETV3L, EXOSC3, FAM240A, FAM43B, FBXO33, FGF6, FGF7, FIGNL1, FIS1, FLT3LG,
FOXP3, GAL3ST2, GGTA1, GLYATL3, GMPS, GOLIM4, GP1BB, GPA33, GPR26, GRAPL, GTSE1, GTSF1, H2AC21, H2AZ2, H4C15, HES3, HEYL, HORMAD1, HSPA1L, ICAM4, IER2, IGSF23, IL33, IL5RA, IQGAP1,
IRX4, JAML, JUN, KCNH1, KCNN4, KNL1, KRT14, KRT20, LCN12, LOC124900192, LRRC32, LRRIQ4, LRRK2, LY6S, MAP3K10, MAP4K1, MEIS3, METTL21C, MICALL1, MIDN, MMP20, MRPS16, MS4A5, MS4A7, MSL1,
MSLN, MSMP, MTG2, MYCBP, MYEOV, MYF6, NDP, NEUROD2, NLRP14, NME6, NOXA1, NPAP1, NPIPA9, NR2F1, OC90, OGFOD2, OR13G1, P2RY6, PA2G4, PAGE4, PAPPA2, PASD1, PCDH11X, PCP4L1, PECAM1,
PGA5, PGBDF, PI4KA, PKD1L1, PKP1, PLA2G4E, PNMA5, PODN, PPP2R5C, PROX2, PRR29, PRSS22, PSMD3, PTGER2, PTGER3, PTH1R, PTK6, PTPRC, RAB3D, RASL10A, RFPL3, RIMBP3C, RIPPLY3, RIT2, RNASE11,
RNPEPL1, SAMD11, SAMD5, SCAMP4, SENP7, SFTPB, SHISA8, SIDT1, SLC4A4, SLC7A9, SLURP2, SMCO1, SMIM31, SPDYE2B, SPDYE9, SPMIP9, SUN3, SYNE3, TAS2R60, TBPL2, TBX20, TCF21, TDO2, TEX19, TEX264,
TLR6, TLR7, TM4SF1, TM4SF20, TMED1, TMEM151A, TMEM176A, TMEM267, TMEM68, TMPPE, TMPRSS11A, TNFRSF14, TNIP3, TNNI1, TRIM29, TRNT1, TSHZ1, TTLL8, UPK3A, UQCRC2, USH1C, USP17L2, UTS2R, VTN, WFDC9,
XCL1, YIPF7, ZMYND10, ZNF467, ZNF541, ZNF614, ZNF804A

Silenced gene: TMEM128
